Organism: Homo sapiens
Source: Enrichr library LINCS L1000 Chem Pert
Set type: genes differentially expressed after treatment with a drug or compound
Resource: https://clue.io/

Up-regulated or higher (26):
ALDH1A3, ALG12, APOC4, APOD, ASGR2, ASH1L, ATP8B2, BRCA2, BTD, CDK10, CSF1, DICER1, ESRP1, GUSBP11, GYG2, HTR5A, KAZN, MAP2K2, MEIS3P1, MTMR7, NBR1, NCR3, NR3C1, NR3C2, PRPF18,
TGFB2

Down-regulated or lower (92):
- AAK1 (AP2 associated kinase 1)
- AASS (aminoadipate-semialdehyde synthase)
- ABCC3 (ATP binding cassette subfamily C member 3)
- ADAMTS7 (ADAM metallopeptidase with thrombospondin type 1 motif 7)
- ADH5 (alcohol dehydrogenase 5 (class III), chi polypeptide)
- AMACR (alpha-methylacyl-CoA racemase)
- AMDHD2 (amidohydrolase domain containing 2)
- ANGPTL2 (angiopoietin like 2)
- ANKRD36BP2 (ankyrin repeat domain 36B pseudogene 2)
- AQP1 (aquaporin 1 (Colton blood group))
- ARHGAP25 (Rho GTPase activating protein 25)
- ARID5B (AT-rich interaction domain 5B)
- ASIC2 (acid sensing ion channel subunit 2)
- ASMT (acetylserotonin O-methyltransferase)
- ATP2B1 (ATPase plasma membrane Ca2+ transporting 1)
- ATXN7L1 (ataxin 7 like 1)
- AURKA (aurora kinase A)
- BCR (BCR activator of RhoGEF and GTPase)
- CA4 (carbonic anhydrase 4)
- CACNA1I (calcium voltage-gated channel subunit alpha1 I)
- CACNG5 (calcium voltage-gated channel auxiliary subunit gamma 5)
- CALU (calumenin)
- CARMIL1 (capping protein regulator and myosin 1 linker 1)
- CASKIN2 (CASK interacting protein 2)
- CCR9 (C-C motif chemokine receptor 9)
- CLDN7 (claudin 7)
- CLN8 (CLN8 transmembrane ER and ERGIC protein)
- CLPX (caseinolytic mitochondrial matrix peptidase chaperone subunit X)
- CNIH1 (cornichon family member 1)
- COIL (coilin)
- COPZ2 (coat protein complex I subunit zeta 2)
- CSTF2T (cleavage stimulation factor subunit 2 tau variant)
- CTF1 (cardiotrophin 1)
- CYLD (CYLD lysine 63 deubiquitinase)
- CYTH1 (cytohesin 1)
- DAXX (death domain associated protein)
- DGCR11 (DiGeorge syndrome critical region gene 11)
- DMTF1 (cyclin D binding myb like transcription factor 1)
- DNTTIP2 (deoxynucleotidyltransferase terminal interacting protein 2)
- DOK5 (docking protein 5)
- DPYSL3 (dihydropyrimidinase like 3)
- DTNA (dystrobrevin alpha)
- EGFR (epidermal growth factor receptor)
- EHD2 (EH domain containing 2)
- EMC7 (ER membrane protein complex subunit 7)
- EML3 (EMAP like 3)
- ENTREP3 (endosomal transmembrane epsin interactor 3)
- ERVMER34-1 (endogenous retrovirus group MER34 member 1, envelope)
- FAIM (Fas apoptotic inhibitory molecule)
- FAM149B1 (family with sequence similarity 149 member B1)
- FGFR2 (fibroblast growth factor receptor 2)
- FHL2 (four and a half LIM domains 2)
- FOXC2 (forkhead box C2)
- GRIK1 (glutamate ionotropic receptor kainate type subunit 1)
- HAVCR1 (hepatitis A virus cellular receptor 1)
- HDAC6 (histone deacetylase 6)
- HFE (homeostatic iron regulator)
- HLA-C (major histocompatibility complex, class I, C)
- HOMER2 (homer scaffold protein 2)
- IL13RA1 (interleukin 13 receptor subunit alpha 1)
- IL17RC (interleukin 17 receptor C)
- JPT2 (Jupiter microtubule associated homolog 2)
- KCTD5 (potassium channel tetramerization domain containing 5)
- KIF14 (kinesin family member 14)
- KIF20A (kinesin family member 20A)
- KLHL21 (kelch like family member 21)
- LIPA (lipase A, lysosomal acid type)
- LOX (lysyl oxidase)
- LPGAT1 (lysophosphatidylglycerol acyltransferase 1)
- MNAT1 (MNAT1 component of CDK activating kinase)
- OSGIN1 (oxidative stress induced growth inhibitor 1)
- PHKB (phosphorylase kinase regulatory subunit beta)
- PLXNA1 (plexin A1)
- PSPH (phosphoserine phosphatase)
- PTK2B (protein tyrosine kinase 2 beta)
- REG1CP (regenerating family member 1 gamma, pseudogene)
- SH3BP5 (SH3 domain binding protein 5)
- SLC19A4P (solute carrier family 19 member 4, pseudogene)
- SLC22A1 (solute carrier family 22 member 1)
- SLC3A2 (solute carrier family 3 member 2)
- SMNDC1 (survival motor neuron domain containing 1)
- SPAG7 (sperm associated antigen 7)
- SQOR (sulfide quinone oxidoreductase)
- STAT5B (signal transducer and activator of transcription 5B)
- TCERG1 (transcription elongation regulator 1)
- TFAP2A (transcription factor AP-2 alpha)
- TMCO1 (transmembrane and coiled-coil domains 1)
- TMEM97 (transmembrane protein 97)
- TP53BP1 (tumor protein p53 binding protein 1)
- USP6NL (USP6 N-terminal like)
- ZNF148 (zinc finger protein 148)
- ZNF586 (zinc finger protein 586)

Gene list: CPC006 HCC515 6H-16-hydroxytriptolide-0.08
